# CRCGN015_HEPG2_48H:D20

Organism: Homo sapiens
Source: Harmonizome dataset Carcinogenome Chemical Perturbation Carcinogenicity Signatures
Set type: small molecule perturbation
Association: gene-small molecule perturbation associations by differential expression of gene following small molecule perturbation
Measurement: gene expression by L1000 assay

coumophos 32.42 um perturbation at 48 h in HEPG2 (Carcinogenome)

Increased expression (11):
- NUDT9 (nudix hydrolase 9)
- DENND2D (DENN domain containing 2D)
- METRN (meteorin, glial cell differentiation regulator)
- MTHFD2 (methylenetetrahydrofolate dehydrogenase (NADP+ dependent) 2, methenyltetrahydrofolate cyclohydrolase)
- UBE2A (ubiquitin conjugating enzyme E2 A)
- GNAI1 (G protein subunit alpha i1)
- RPS5 (ribosomal protein S5)
- LRPAP1 (LDL receptor related protein associated protein 1)
- EIF4EBP1 (eukaryotic translation initiation factor 4E binding protein 1)
- APOE (apolipoprotein E)
- AMDHD2 (amidohydrolase domain containing 2)

Decreased expression (10):
CXADR IL17RB HACD3 PECR MAFF HEATR1 SLC2A6 KLHL3 ZNF669 PTPN6
